Organism: Homo sapiens
Source: Harmonizome dataset LINCS L1000 CMAP Signatures of Differentially Expressed Genes for Small Molecules
Set type: small molecule perturbation
Association: gene-small molecule associations by differential expression of gene following small molecule perturbation
Measurement: gene expression by L1000 assay

Increased expression (67):
JCHAIN CALML3 HOXB2 TNFSF4 HSPA6 C3 PRKACB NFKBIA MBTPS1 PIEZO1 1060P11.3 RGCC CCL20 HLA-DQA1 NIBAN1 PMAIP1 SMC1A TMSB15A TMEM176B JUN XIST HERPUD1 PEG10 WSB1 CXCL3
IL32 ATF3 HSP90AB1 HSPA1A CRABP2 BCAM SGK1 CPE MMP2 DHRS2 PMM2 CLDND1 CXCL8 GADD45A DDIT4 IPO13 CXCL2 CSRP1 CA2 HYOU1 PSMD10 GAGE3 IGF2BP3 DENND1B TRIB3
VTCN1 IGFBP5 MYBL1 XBP1 CPB1 SHB SFRP4 SOCS1 MAN1A1 IFNAR1 KDM6A SERINC5 CTNND1 IER3 DNAJB1 FCER1A SOD2

Decreased expression (80):
ABHD2, CCDC85B, GPX2, MAB21L2, ASCL1, ALDH3A1, PRKCZ, PROM1, EIF1AY, SORD, EGR3, PDLIM2, RPS11, CSTB, S100P, SLC1A1, BEX1, IGFBP3, NRN1, MAMLD1, FABP5, TACC2, CDH2, IRS2, EDNRB,
CCND1, KDM5D, CD24, TM4SF1, MET, NPY, STOM, PEBP1, CDC25B, NEBL, ANK3, HOXA10, TLCD3A, AMDHD2, DDX3Y, PTGES, SLC16A4, AKR1B10, DUSP4, ALOX5, SOX9, NPM3, FZD7, PRSS23, CHPT1,
MRPS2, GMDS, TESC, ALDH1A1, ADGRG2, GPX3, NFIB, SFN, AKR1B1, KANK1, RARRES1, TLR4, BASP1, TSKU, OLFM1, DUSP6, TSPAN8, SERPINB5, EIF5A, TCN1, TSPAN4, NR2F1, CYP4F3, PAX5, UPK1B,
SPTBN1, AKR1C3, PXMP2, FBXO21, PRR7

Set: BRD-K88510285_B675700.cdx_NCIH596_6.0_h_0.04_um
